# ADAMTSL3

Organism: Homo sapiens
Source: Harmonizome dataset LINCS L1000 CMAP CRISPR Knockout Consensus Signatures
Set type: gene perturbation
Association: gene-gene associations by differential expression of gene A following perturbation of gene B
Measurement: gene expression by L1000 assay

ADAMTS-like 3.  (NCBI Entrez Gene Database, 57188)

Increased expression (249):
SFRP1, TFF1, KRT19, FHL1, RNF167, ALDH1A1, MGLL, MAGEA3, RARRES1, DHRS2, ASRGL1, TFPI2, STC1, PROM1, PEG3, ADO, CFD, CYBA, PTGER2, AKR1B10, ACTG2, CYP1B1, ADAMTS5, DEFB1, CX3CR1,
CHGB, COL15A1, ABCG2, UCP2, ZEB2, AKR1B1, DHRS9, MMP7, IGFBP5, SPINK1, CNN1, PTGER4, REG1A, MDK, KYNU, CRYBG1, MFAP5, AKR1C3, CLDN10, KCNJ16, SORBS1, THSD7A, ANPEP, MATN2, TGFBR3,
ASPH, NCAM1, PCSK5, TIMM22, PPARG, SLC3A1, ANXA1, GABRP, LGALS1, DKK1, CXCL5, DZIP1, CPM, MBOAT7, RGS5, NTS, PLCB1, SNAP25, AKR1C2, CDH2, ALDH1A2, DMD, KRT8, CHST7, AKR1C1,
LMO2, TNNT1, CHRDL1, MCAM, PLCL2, EEF1A2, LAMB1, CALB1, KRT7, OGN, EFHD2, ENPEP, PDK4, CEP15, SLC7A11, XYLT1, S100A10, MAGEA12, LAMA2, ADAMTS1, DNAJB4, ARHGEF40, GOLGA8A, SYNM, GREB1,
DPYD, CNR1, TIMP4, PSCA, NR2F1, NELL2, SYT1, NPTX2, EPS8, PCOLCE2, ANXA2P2, EMX2, NUDT9, MCTP1, G6PD, SPART, DEPTOR, PDE4DIP, SRC, RTN2, LHFPL6, MGP, MEIS2, ETNK1, MSMB,
EPB41L3, RHOBTB1, CXCL1, PTHLH, COL14A1, SLC4A4, CSTA, PTDSS1, HIC2, INA, CRABP2, CADPS2, SDC2, TMT1A, TPBG, DEFA5, NID2, ACSL4, QPCT, LGALS3, ADGRL4, AOC1, TSPAN8, NETO2, CYRIA,
TP53I3, CAV1, PTN, GPX2, RAMP1, KRT15, CRYBG3, DNAJC6, FCGBP, MDFIC, TGFA, PYROXD1, GALNT14, GPR137B, MAL, KIAA0930, ADIRF, KRT18, CCL5, ETV5, CLIC2, TSPAN12, PLLP, TMSB15A, NT5E,
TGM2, UCHL1, XPO7, ALDH3A1, HSPA1A, DDX3Y, BHLHE41, FBXL7, GALC, AREG, SSPN, PRKAR2B, S100A11, HS2ST1, APOD, POLR2I, CAPN6, NPY1R, HCLS1, PPP1R1A, DIRAS2, SGCG, FXYD2, PBLD, PCDH9,
TCIM, IGF1, AGR2, LZTS3, MAN1A1, RAB5C, SERPINA1, RAI2, LASP1, COL4A6, MMP1, MS4A4A, TLN1, TSPYL5, SPATA7, ZNF706, ANGPT2, CBX6, IL1R1, TMEM243, LACTB2, FGF9, BTG1, SERPINA5, HLA-DPA1,
EFHD1, DGKZ, CPQ, ID2, SPATA20, RNASET2, HSPA2, PDZK1, PDGFD, GPER1, KRT13, TLR4, PNMA8A, ISYNA1, CAV2, ST6GAL1, ADAP1, TST, FLNA, REG1B, ETFB, AOC3, SPATA2L, USP3

Decreased expression (250):
DNAJA3 NFATC3 MAP7 ARG1 CEACAM6 CHI3L1 PGGHG HSPB1 CALML5 BANK1 CXCL13 AUTS2 COL11A1 TIMP3 SIRT3 ANXA3 SPRR1B KRT1 S100A12 LEF1 PRG2 DSC1 LTB ERBB3 CNPY3
LRRC15 HAL DEFA4 MFAP2 SKIC2 GLO1 FIS1 BEX3 ENPP1 FGFR1 NAV2 KRT16 H2AZ2 MMP9 CXCL14 CLC MS4A3 BPI HBD CD52 LST1 PYGL COMP NAP1L4 EPB41L4B
SPRR2B DSG1 C1S SPRR1A YME1L1 CST7 LORICRIN PLEKHB1 TSC22D1 S100A8 HPX LSM5 CPA3 CKS2 CADM1 ZNF750 GALNT1 CHRNA3 KRCC1 CELP PPBP CXCL10 IL32 NVL FRS2
CD55 PSMD13 SERPINB4 MICAL2 PON3 ITPR3 CYP39A1 PAM16 NNMT MSRB2 HSPA5 CHI3L2 SLCO4A1 GPRC5A CHPT1 NEDD4 ECM1 PKP1 C1R NEK7 CD19 ARID4A CCNL2 STAM ESRP2
PDIA3 ITGA2B LAPTM4A MYH10 ATP9A FAM162A HNRNPA3 SLC1A1 BST2 MTARC1 XPNPEP1 CEACAM8 CAMP CYTL1 FMO4 PTPRCAP FSTL1 DYNLL1 CDSN MAT1A IVL DSC2 SRP9 LCE2B EXPH5
MALL SCARB2 TNS3 HDC PCSK6 FCMR SLC5A6 RPL26L1 TFR2 COL2A1 S100A9 HINT1 SERPINA4 SELL RAPSN DHCR7 SMC1A RHOD CALML3 GGH APOC1 CR2 RXRA NDUFB1 KRT2
LYRM4 PLA1A ABCA5 ATF3 CTSK CST6 EGR1 BCL2A1 WSB1 TIMM9 CAPN3 ATP7A TRAF5 UQCR11 CTSG RNASE3 SUCO SCUBE2 ACOT13 SPP2 RETN ZBTB18 RGS1 CYP2B6 STAP2
MBOAT2 AMPD3 HOXB13 BTN3A2 SLC19A2 CNIH4 CTSV ALDH5A1 GLS CXCL9 S100A7 SLC2A1 SULT2B1 PRSS8 CELSR1 HACD1 RCN2 TPP1 COL10A1 SFTPD NINJ2 RAB38 KAZN SLCO1B3 MGRN1
SLC25A15 CDK18 SERPINB3 SLC16A1 MPHOSPH8 POLR1D CLIC3 CRCT1 PDGFC CYP2E1 POLR3K ITGBL1 BCL11B MYO6 ATP10B HNRNPH3 F9 SCEL NOP2 C8A LAPTM4B TTR ORC4 CYB5R2 PER3
HMOX2 SLC7A6 PRMT3 MMP13 C4BPA EGR3 TNFRSF12A RPL36 ZNF117 SIKE1 CEMIP IFI27 GDF2 DDIT3 ENPP4 HP F12 RCHY1 RPIA POLR2L RHOH DPYSL3 LAPTM5 RETREG1 ERAP1

Link: https://ncbi.nlm.nih.gov/gene/57188
